Organism: Homo sapiens
Source: Harmonizome dataset NIBR DRUG-seq U2OS MoA Box Gene Expression Profiles
Set type: drug perturbation
Association: gene-drug perturbation associations by differential expression of gene following drug perturbation
Measurement: gene expression by RNA-seq

Increased expression (39):
- MT1E (metallothionein 1E)
- THOC6 (THO complex subunit 6)
- HSPB1 (heat shock protein family B (small) member 1)
- GUK1 (guanylate kinase 1)
- CSNK2B (casein kinase 2 beta)
- HDAC5 (histone deacetylase 5)
- CDC20 (cell division cycle 20)
- DTYMK (deoxythymidylate kinase)
- CRYAB (crystallin alpha B)
- PTP4A3 (protein tyrosine phosphatase 4A3)
- RPS28 (ribosomal protein S28)
- SERF2 (small EDRK-rich factor 2)
- RPL36 (ribosomal protein L36)
- SH3BGRL3 (SH3 domain binding glutamate rich protein like 3)
- RPLP1 (ribosomal protein lateral stalk subunit P1)
- STX10 (syntaxin 10)
- S100A11 (S100 calcium binding protein A11)
- UXT (ubiquitously expressed prefoldin like chaperone)
- VPS28 (VPS28 subunit of ESCRT-I)
- TUBB (tubulin beta class I)
- RPL28 (ribosomal protein L28)
- MT2A (metallothionein 2A)
- RHOG (ras homolog family member G)
- RPL13A (ribosomal protein L13a)
- RPL18 (ribosomal protein L18)
- COX8A (cytochrome c oxidase subunit 8A)
- ETHE1 (ETHE1 persulfide dioxygenase)
- MT1H (metallothionein 1H)
- PFN1 (profilin 1)
- RPS18 (ribosomal protein S18)
- MFAP2 (microfibril associated protein 2)
- CLTA (clathrin light chain A)
- NDUFA11 (NADH:ubiquinone oxidoreductase subunit A11)
- RPL15 (ribosomal protein L15)
- RHOC (ras homolog family member C)
- RPS5 (ribosomal protein S5)
- MAGED1 (MAGE family member D1)
- RPS9 (ribosomal protein S9)
- PDXK (pyridoxal kinase)

Decreased expression (14):
LRRC37B, NFKBIA, CYCS, COTL1, RBM3, RXYLT1, TNIK, POLR1B, RAN, SPTLC1, SYNRG, DCP2, CTNNA1, METTL5

Gene set: CA-31-EL19_10uM
Dose=10uM, 1-((2,6-Difluorophenyl)sulfonyl)-4-(2,3-dihydro-1,4-benzodioxin-6-ylsulfonyl)piperazine, Activator of human pyruvate kinase M2 targeting PKLR, PKM (Novartis, 25210493)
Link: https://pubchem.ncbi.nlm.nih.gov/compound/25210493
